Organism: Homo sapiens
Source: Enrichr library LINCS L1000 Chem Pert Consensus Sigs
Set type: genes differentially expressed after treatment with a drug or compound
Resource: https://maayanlab.cloud/sigcom-lincs/#/Download

Up-regulated or higher (246):
AASS ACAA1 ACSL1 ADAT1 ADH1B ADI1 ADIPOQ ADIRF ADRB2 AIM2 AKAP7 ALCAM ALDH1A2 ALDH9A1 ALG8 ANXA5 AP1S1 APOD ARHGEF3 ARL4A ASAP1 ASPM ASRGL1 ATP5PD ATP6V0E2
ATP6V1D ATP8B1 AZGP1 BANK1 BCL11A BLNK BRD2 C7 CADPS2 CANT1 CAPG CAPN2 CARHSP1 CASP2 CAST CAV1 CAV2 CCL19 CCNB1 CCR2 CCR6 CD1C CD1D CD1E CD200
CD40 CD99 CFH CFI CHRDL1 CIB1 CLEC4A CLIC4 CLNS1A CRYBG1 CSGALNACT1 CSTA CTSS CX3CL1 CYBA CYBB CYBC1 CYP1B1 CYP3A5 CYP4B1 DCXR DDX10 DDX42 DEGS1 DIAPH2
DMAC2L DPP4 ECHS1 ECI2 EDN3 EFNA4 EIF1AY EIF2S3 EIF3I EIF5A EML4 ENAH ENPP2 ERAP1 ESYT1 ETV5 F5 FAM111A FAM3C FBP1 FCER1A FCER2 FGFR2 FIS1 FKBP11
FLNA FLOT2 FPGS FTO FXYD2 FZD6 GALNT12 GCHFR GINS4 GLIPR1 GNAI1 GNE GPX4 GSTK1 HAPLN1 HEBP2 HEXB HGF HLA-DOB HLF HMG20B HPCAL1 HSPB1 IFT57 IL6R
ITGB7 JADE1 JAK2 KCTD12 KDM5D KIF14 LGALS2 LITAF LRIG1 LRRFIP1 LSM5 LTF LY75 MAMLD1 MAN2B1 MAOB MCUB MDFIC MET MKI67 MOCOS MRPL33 MRPL9 MRPS33 MRTFB
MT1M MT1X NEK2 NFIB NKX3-1 NME3 NME4 NSMCE4A NTS NUBPL NUP85 OGFOD3 OLFM4 OPHN1 ORC1 OXA1L P4HB PAK1 PALMD PAPSS1 PCOLCE2 PCSK1 PDE4B PDLIM4 PEBP1
PITPNC1 PLAAT3 PLPP3 POLG2 POLR2J2 PPARG PPIB PRDX2 PRKCA PSMB8 PTGDS RAB11FIP2 RABEP2 RAC2 RARRES1 RBBP4 RBBP5 RBM3 RBM34 RBM47 RFC2 RNF125 RNF128 RNFT2 RPL10
RPS4Y1 RRS1 S100A10 S100A6 SAMHD1 SCD5 SEL1L3 SELL SERPINE2 SFRP1 SHC1 SHCBP1 SLC1A1 SLC3A1 SLC4A4 SMURF2 SNRPA SNX10 SORBS2 SOSTDC1 SP110 SP140L SPRED2 SSBP1 SSR1
STAR STEAP1 STUB1 STX3 TCAF1 TLK2 TM9SF3 TMC5 TNFAIP8 TNFSF10 TNPO3 TOM1L1 TRIM38 UCHL1 UGT2B28 UGT8 UVRAG VCAN ZKSCAN1 ZNF277 ZNF652

Down-regulated or lower (244):
MCOLN1, PYGM, MTUS1, TNFAIP3, HMGCS1, LYPD1, SRD5A1, TNNC1, SCRN1, TRAPPC4, ACKR3, PAN2, ARHGEF12, HS2ST1, CHRNA3, DUSP5, C1QA, HOXD1, SLPI, MYL2, COL5A1, CILP, PI3, DEPTOR, CHST2,
APOC1, DLK1, TMEM41B, ARG1, ACTA1, L1CAM, JUNB, RBP1, PLAGL2, ATP7A, CLEC5A, PTHLH, PRR14, TMEM176A, MN1, PANK3, DAAM2, COL7A1, TNNC2, SCG5, HBD, MYL5, SMPX, AKAP8L, FNBP1,
S100A2, FKBP10, SINHCAF, PCP4, NFIL3, SELENOP, RABAC1, RMND5A, WIZ, KDELR3, NYNRIN, PIM1, CTDNEP1, SH3BGR, IER2, NBL1, PPP1R13B, KLF10, S100A8, BASP1, SAMSN1, SQLE, CD163, AK1, COL4A5,
STK38, SLC7A11, TPM4, AVIL, DNAJC12, CLTB, ABCC5, KRT16, REEP1, ENO3, PTP4A2, S100P, RAD23B, PTK7, DESI1, CKM, KDM5C, POSTN, SYNDIG1, TMOD1, EFHD1, PKM, NFKBIE, MEIS1, CP,
CHRNA1, TCTA, IDI1, PEG10, CXCL2, CGA, BTG2, CSRP3, NR2F6, TGFB3, PLBD1, ATF3, VCAM1, TARDBP, S100A14, ASPA, ATP2A2, KLK6, P3H4, ACTN2, CAPN3, TNNI2, MB, JUND, ANXA4,
HSDL2, SH3TC1, HMOX1, CXCR4, ATP8A1, JUP, KIF1B, NRCAM, SMPDL3A, SLN, AKR1C2, KRT23, CAMP, BTBD3, SLC2A1, CD69, ADCY2, TCIM, CYP51A1, KCNS3, F3, PDLIM3, HSPA8, KCNJ2, PCSK6,
C1QB, MAP7, CLEC2B, PNMA2, PIR, RTN2, MYBPC1, AKR1C1, SIK1, SPRY1, GSTM3, PPBP, FSCN1, IFITM1, PPP1R3C, DUSP2, CPB1, GAL, ZNF91, SLC2A5, ARHGEF4, RNASE1, CPE, ELN, GCH1,
ELP5, FGFBP1, TMEM158, GUCY1A1, IL32, OLFML2B, CKB, PRPF4, FAM171A1, MYH2, AGT, PFKM, TUG1, LYPD3, CAMK2N1, BCL3, STAB1, HAMP, TMEM176B, TNFSF4, FAF2, PSMD10, TPD52, CA12, DNTTIP2,
ITGAV, SNX11, ZNF415, CRISPLD2, FBN2, MSMO1, CLTC, TSPAN7, SLC24A3, PCDH17, GNA15, MAPRE1, MTRR, EPYC, IFRD2, LPAR1, OLFML2A, KCNE4, MYOT, TTN, TNNI1, HIC2, MYL1, UBL3, CBS,
ACYP2, TPM3, VSIG4, HBB, PAX6, TCEA2, CCL4, LAPTM4B, IPO13, TNNT1, COL4A6, DEFA4, FBXO11, KLHL41, DRAM1, ACTC1, AHNAK2, CD9, KLF7

Set: Ergocornine
